Gene list: CPC013 VCAP 24H-s1040-10.0
Species: Homo sapiens
Database: Enrichr library LINCS L1000 Chem Pert
Set type: genes differentially expressed after treatment with a drug or compound
Resource: https://clue.io/

Up-regulated or higher (91):
- ANXA11 (annexin A11)
- CDKN2A (cyclin dependent kinase inhibitor 2A)
- ATG12 (autophagy related 12)
- TOP2A (DNA topoisomerase II alpha)
- CHD3 (chromodomain helicase DNA binding protein 3)
- CD1E (CD1e molecule)
- TMEM230 (transmembrane protein 230)
- DRD2 (dopamine receptor D2)
- CALM3 (calmodulin 3)
- AMACR (alpha-methylacyl-CoA racemase)
- GUSBP11 (GUSB pseudogene 11)
- FBXL12 (F-box and leucine rich repeat protein 12)
- ADCY2 (adenylate cyclase 2)
- COL8A2 (collagen type VIII alpha 2 chain)
- CPA4 (carboxypeptidase A4)
- ARAP2 (ArfGAP with RhoGAP domain, ankyrin repeat and PH domain 2)
- CROCC (ciliary rootlet coiled-coil, rootletin)
- CD81 (CD81 molecule)
- JUN (Jun proto-oncogene, AP-1 transcription factor subunit)
- ATN1 (atrophin 1)
- APOE (apolipoprotein E)
- GRID2 (glutamate ionotropic receptor delta type subunit 2)
- RBM15B (RNA binding motif protein 15B)
- CASKIN2 (CASK interacting protein 2)
- SATB1 (SATB homeobox 1)
- CD55 (CD55 molecule (Cromer blood group))
- ERLIN1 (ER lipid raft associated 1)
- BNC2 (basonuclin zinc finger protein 2)
- CALM1 (calmodulin 1)
- BTN3A2 (butyrophilin subfamily 3 member A2)
- GREM2 (gremlin 2, DAN family BMP antagonist)
- CRY2 (cryptochrome circadian regulator 2)
- AKT1 (AKT serine/threonine kinase 1)
- CCDC25 (coiled-coil domain containing 25)
- SNCA (synuclein alpha)
- DTNB (dystrobrevin beta)
- DSP (desmoplakin)
- RRP8 (ribosomal RNA processing 8)
- CDC14B (cell division cycle 14B)
- CREBZF (CREB/ATF bZIP transcription factor)
- BCLAF1 (BCL2 associated transcription factor 1)
- ADCY9 (adenylate cyclase 9)
- PAK4 (p21 (RAC1) activated kinase 4)
- ELK4 (ETS transcription factor ELK4)
- ASMT (acetylserotonin O-methyltransferase)
- CLPP (caseinolytic mitochondrial matrix peptidase proteolytic subunit)
- COPS7A (COP9 signalosome subunit 7A)
- CDC14A (cell division cycle 14A)
- STK10 (serine/threonine kinase 10)
- PTGDR (prostaglandin D2 receptor)
- CLN3 (CLN3 lysosomal/endosomal transmembrane protein, battenin)
- ARHGAP35 (Rho GTPase activating protein 35)
- EPHB1 (EPH receptor B1)
- ASF1A (anti-silencing function 1A histone chaperone)
- AGXT (alanine--glyoxylate aminotransferase)
- GYS1 (glycogen synthase 1)
- ENPP1 (ectonucleotide pyrophosphatase/phosphodiesterase 1)
- GABRP (gamma-aminobutyric acid type A receptor subunit pi)
- DNAJC6 (DnaJ heat shock protein family (Hsp40) member C6)
- JADE2 (jade family PHD finger 2)
- MAIP1 (matrix AAA peptidase interacting protein 1)
- STXBP2 (syntaxin binding protein 2)
- PPARG (peroxisome proliferator activated receptor gamma)
- DYNC2LI1 (dynein cytoplasmic 2 light intermediate chain 1)
- ARL3 (ARF like GTPase 3)
- CBLL1 (Cbl proto-oncogene like 1)
- ADH5 (alcohol dehydrogenase 5 (class III), chi polypeptide)
- CDHR1 (cadherin related family member 1)
- DENND4A (DENN domain containing 4A)
- ALG12 (ALG12 alpha-1,6-mannosyltransferase)
- HEMK1 (HemK methyltransferase 1, mitochondrial release factors N(5)-glutamine)
- CDKN2D (cyclin dependent kinase inhibitor 2D)
- HSD17B11 (hydroxysteroid 17-beta dehydrogenase 11)
- ANKRD12 (ankyrin repeat domain 12)
- ACTN4 (actinin alpha 4)
- DUSP1 (dual specificity phosphatase 1)
- EEF1D (eukaryotic translation elongation factor 1 delta)
- ASB4 (ankyrin repeat and SOCS box containing 4)
- MNAT1 (MNAT1 component of CDK activating kinase)
- PTK2B (protein tyrosine kinase 2 beta)
- FBRS (fibrosin)
- BLK (BLK proto-oncogene, Src family tyrosine kinase)
- REX1BD (required for excision 1-B domain containing)
- GABRB3 (gamma-aminobutyric acid type A receptor subunit beta3)
- CHRNA4 (cholinergic receptor nicotinic alpha 4 subunit)
- STX1A (syntaxin 1A)
- BTC (betacellulin)
- CREBBP (CREB binding lysine acetyltransferase)
- LINC03124 (long independently transcribed non-coding RNA 3124)
- HLA-DRA (major histocompatibility complex, class II, DR alpha)
- RETREG2 (reticulophagy regulator family member 2)

Down-regulated or lower (44):
- NAXD (NAD(P)HX dehydratase)
- ARHGAP28 (Rho GTPase activating protein 28)
- CA12 (carbonic anhydrase 12)
- ITIH4 (inter-alpha-trypsin inhibitor heavy chain 4)
- IL16 (interleukin 16)
- MYO10 (myosin X)
- HTR5A (5-hydroxytryptamine receptor 5A)
- CIZ1 (CDKN1A interacting zinc finger protein 1)
- ARHGAP19 (Rho GTPase activating protein 19)
- ITGB4 (integrin subunit beta 4)
- DTNB (dystrobrevin beta)
- GPATCH1 (G-patch domain containing 1)
- NCK2 (NCK adaptor protein 2)
- NOTCH1 (notch receptor 1)
- BATF (basic leucine zipper ATF-like transcription factor)
- GMNN (geminin DNA replication inhibitor)
- PRKCI (protein kinase C iota)
- HMBS (hydroxymethylbilane synthase)
- C1QA (complement C1q A chain)
- FASTKD5 (FASTK mitochondrial RNA regulator 5)
- TBX10 (T-box transcription factor 10)
- POU3F2 (POU class 3 homeobox 2)
- H2AC16 (H2A clustered histone 16)
- CRTAP (cartilage associated protein)
- IFNA14 (interferon alpha 14)
- IMPG1 (interphotoreceptor matrix proteoglycan 1)
- CASP1 (caspase 1)
- CACYBP (calcyclin binding protein)
- TM9SF2 (transmembrane 9 superfamily member 2)
- LDAH (lipid droplet associated hydrolase)
- DLEC1 (DLEC1 cilia and flagella associated protein)
- NR0B1 (nuclear receptor subfamily 0 group B member 1)
- CBFA2T2 (CBFA2/RUNX1 partner transcriptional co-repressor 2)
- DLGAP1 (DLG associated protein 1)
- DSG2 (desmoglein 2)
- KSR1 (kinase suppressor of ras 1)
- ARHGAP11A (Rho GTPase activating protein 11A)
- CLTA (clathrin light chain A)
- TLR5 (toll like receptor 5)
- DKC1 (dyskerin pseudouridine synthase 1)
- ATXN1 (ataxin 1)
- EP400 (E1A binding protein p400)
- NR4A2 (nuclear receptor subfamily 4 group A member 2)
- EPB41L1 (erythrocyte membrane protein band 4.1 like 1)
